Organism: Homo sapiens
Source: Enrichr library LINCS L1000 Chem Pert
Set type: genes differentially expressed after treatment with a drug or compound
Resource: https://clue.io/

Up-regulated or higher (56):
- AAGAB (alpha and gamma adaptin binding protein)
- AAK1 (AP2 associated kinase 1)
- ACKR4 (atypical chemokine receptor 4)
- AMDHD2 (amidohydrolase domain containing 2)
- AMZ2 (archaelysin family metallopeptidase 2)
- ANXA2P1 (annexin A2 pseudogene 1)
- APEH (acylaminoacyl-peptide hydrolase)
- APEX1 (apurinic/apyrimidinic endodeoxyribonuclease 1)
- API5 (apoptosis inhibitor 5)
- ARAP2 (ArfGAP with RhoGAP domain, ankyrin repeat and PH domain 2)
- ATF6 (activating transcription factor 6)
- ATF7IP (activating transcription factor 7 interacting protein)
- BCAT1 (branched chain amino acid transaminase 1)
- BCL2 (BCL2 apoptosis regulator)
- BLOC1S1 (biogenesis of lysosomal organelles complex 1 subunit 1)
- BLVRB (biliverdin reductase B)
- C6orf47 (chromosome 6 open reading frame 47)
- CASKIN2 (CASK interacting protein 2)
- CCDC91 (coiled-coil domain containing 91)
- CCND1 (cyclin D1)
- CD163 (CD163 molecule)
- CDC14A (cell division cycle 14A)
- CHD3 (chromodomain helicase DNA binding protein 3)
- CLCN7 (Cl-/H+ antiporter 7)
- CNOT3 (CCR4-NOT transcription complex subunit 3)
- COL4A3 (collagen type IV alpha 3 chain)
- CPM (carboxypeptidase M)
- CRB1 (crumbs cell polarity complex component 1)
- CYP2R1 (cytochrome P450 family 2 subfamily R member 1)
- DBH (dopamine beta-hydroxylase)
- DIMT1 (DIM1 rRNA methyltransferase and ribosome maturation factor)
- DKK3 (dickkopf Wnt signaling pathway inhibitor 3)
- DSP (desmoplakin)
- ELK4 (ETS transcription factor ELK4)
- FAR2 (fatty acyl-CoA reductase 2)
- FECH (ferrochelatase)
- FGFR2 (fibroblast growth factor receptor 2)
- GNAS (GNAS complex locus)
- GRIA1 (glutamate ionotropic receptor AMPA type subunit 1)
- GYS1 (glycogen synthase 1)
- HESX1 (HESX homeobox 1)
- HTR3A (5-hydroxytryptamine receptor 3A)
- JPT2 (Jupiter microtubule associated homolog 2)
- KCNK15 (potassium two pore domain channel subfamily K member 15)
- KRTAP9-9 (keratin associated protein 9-9)
- LINC00588 (long independently transcribed non-coding RNA 588)
- LSR (lipolysis stimulated lipoprotein receptor)
- MFNG (MFNG O-fucosylpeptide 3-beta-N-acetylglucosaminyltransferase)
- PCMT1 (protein-L-isoaspartate (D-aspartate) O-methyltransferase)
- RAB31 (RAB31, member RAS oncogene family)
- RENBP (renin binding protein)
- SPAG4 (sperm associated antigen 4)
- TM9SF3 (transmembrane 9 superfamily member 3)
- USP1 (ubiquitin specific peptidase 1)
- XBP1 (X-box binding protein 1)
- XK (X-linked Kx blood group antigen, Kell and VPS13A binding protein)

Down-regulated or lower (77):
ABHD5, AIRIM, APBA1, APOC4, ARFGAP1, ARIH1, ASB8, ASF1B, ASGR2, BMP10, BRCA2, BRD4, C19orf53, C1orf35, CACYBP, CALCRL, CALHM2, CAST, CD164, CD80, CLDN15, CLDN3, CPN2, CYP51A1, DMWD,
DNAH9, EDA2R, EPOR, EPS8, ESRRA, HNRNPH2, IER3, IPO13, ITGB3, NCK2, NPEPL1, NQO2, NR2F6, NTRK2, PAX8, PLXNA1, PMPCA, PNLIPRP2, POLR1HASP, PPP1R14B, RAB27A, RADX, RFC2, RGS5, RNASEH2A,
RPL18, RPP38, RREB1, SCRN1, SIKE1, SKP1, SLC14A2, SLC22A1, SOX11, SPEN, SPINK2, SSTR3, ST3GAL6, TOP2A, ZNF783, ZNF839, ZNF84, ZNF93, ZNHIT1, ZNHIT2, ZNHIT6, ZP2, ZPBP, ZRSR2, ZSCAN12,
ZYX, ZZEF1

Gene set: CPC006 U937 6H-BRD-K12762134-11.1
